Organism: Homo sapiens
Source: Enrichr library Gene Perturbations from GEO
Set type: genes differentially expressed after knockdown, knockout, mutation or overexpression of the named gene
Resource: http://www.ncbi.nlm.nih.gov/geo/

Up-regulated or higher (306):
BCHE, ID1, ZNF101, PSRC1, TRAM2, TSPAN31, KLHL24, ZNF83, SH3TC1, HECA, KIF20A, AHR, STAP1, PSCA, FBXO16, ARL15, PDE3B, RRBP1, ZNF610, NEK2, NCOA3, PARP15, ERO1B, RNASE6, ZBTB18,
UFL1, TNRC6B, SENP7, ST8SIA4, IL10RA, TIPE2, SERPINF1, RNF19B, NQO2, TLCD4, ITGAL, FTX, TMC5, POLR3GL, LY86, STARD5, LSP1, SLC35F5, MAST4, NBEA, EFHC1, CBLB, CHMP7, SASH3, RSRP1,
CABLES1, KRCC1, RASAL1, ALOX5AP, PNMA1, DDIT4, GLCCI1, CYP2C8, TSC22D3, DECR1, ITM2B, CENPE, MR1, SMARCA1, KBTBD3, SNX14, TIPE1, CLEC2D, RIMS3, TRIB1, ISG20, CTHRC1, POU2AF1, IFT74, BBS10,
MCTP2, TECPR1, CCDC191, PCDHB14, TJP2, DZIP3, NUAK2, GSTP1, ATF5, RPL31, PAN2, CD38, NMNAT1, CLTCL1, BPGM, CEP97, GUCA1A, ADD3, KDM4B, ZNF589, TRIM52, SERTAD3, TMEM156, SRD5A1, CLK1,
SDHAF4, PPP1R3E, NCAPD2, RPS27L, RASGRP2, CERK, OSBPL11, ITPR2, PIK3CG, HMOX1, KIFAP3, ZHX2, CRNDE, KCTD21, ETFRF1, SQOR, ZNF808, ATOSA, PLEKHA1, SESN1, GPSM2, RECK, LMF1, TCIRG1, KDM7A,
OAS1, DHTKD1, ZFP3, NUCB2, GKAP1, DMXL1, THEMIS2, HCK, P2RY14, RCBTB2, EML6, CCDC112, CRYM, IL16, CREBRF, DEF8, ATAD2B, BTBD16, TKTL1, ANKRA2, PNRC1, DMD, FCRL1, DTX1, HMGN5,
MTA3, GZMH, BBS12, ZNF804A, LCK, KIAA0930, HSH2D, SECISBP2L, ASF1A, NLRP2, ADA2, RESF1, ADPRHL1, OSBPL10, CFAP263, HLA-DMB, NT5C2, SOX30, GCA, ADCK2, GUCY2C, MARCHF2, DOK5, ATP10D, SUSD3,
GORASP1, CD44, TSPAN13, MYEF2, C1orf115, ZMYM1, GRN, MOAP1, VAMP1, DAPP1, PTPRE, ZNF652, FAM43A, YPEL3, LDAF1, TMUB2, APAF1, SLC12A6, ING4, ATL1, BNIP3L, SLC6A16, CEACAM1, ABCG1, COL9A3,
SGK3, TXNIP, ZBED8, FZD6, TAX1BP3, AGPAT4, SLC46A3, SLC44A2, KLF13, ANKRD36BP2, OGA, VPREB3, ZNF345, BCL6, HERPUD2, CYSLTR1, NLRC5, KANK2, CAPG, CEP68, CAMP, NLRP7, SANBR, BANK1, HBP1,
NPHP3, MYBPC2, CD86, DNAJC3-DT, YPEL5, H2BC21, SLC37A1, CUL4B, SLC2A6, CD52, PROX1, SAT2, SERTAD1, ARL11, SPMIP4, NARF, AMZ2P1, WNT5A, BTG1, ARRDC3, BBS2, ZSCAN16, CRTC3, DCAF6, MALAT1,
TSPOAP1, MINDY2, BTG2, PJVK, TNFSF10, NEK7, TRIM22, RHBDD1, MTM1, GPR171, C1GALT1C1, HPCAL1, ZYG11B, TRMT1L, SYCP2L, NMRK1, ARHGEF6, ORAI2, PLEKHA8P1, GRAMD4, TRIQK, LINC00494, FST, LGALS1, ABCA7,
PDE4B, ACYP2, MAP3K1, BMPR2, GLRX, RCSD1, TRIM8, RNF135, CCDC69, PIK3R3, DSG2, CXCR4, FCHO2, NR1H3, ST14, BCLAF3, NLRP11, SNX15, RGCC, TMT1A, POU2AF3, CCDC102B, MORC3, TUBA1A, NBR1,
EEIG1, SUSD6, USP44, PLEKHG1, FKBP1B, H2BC5

Down-regulated or lower (294):
TNFAIP3, EIF4EBP1, LONRF1, SH2D2A, TSR1, LSAMP, SLC16A9, SH2D5, TLR10, STAT5A, SYNGR3, CD83, GYPC, LYAR, PHF5A, MTHFD1L, IFIH1, SIGMAR1, LGALSL, SLC38A5, ZMYND19, RELB, SLC43A1, C8orf33, APP,
GBP2, PRPS2, SLC68A1, PAX9, TUBB6, FIGNL1, SETBP1, CIART, SLC19A2, JUN, IL7, MYC, CYFIP1, HIVEP3, SLCO4A1, IL10, CTPS2, SGPP2, KMO, COCH, GUSBP5, TESC, MTCL1, DHRS11, SELL,
ALKBH2, BEND3, CD40, KISS1R, CD36, EVI2A, AICDA, PIEZO1, CCND2, TNFRSF13B, CENPV, TMCC3, MYOCD, NFKBIZ, TLCD1, DUSP7, GEMIN5, SIAH2, ENDOD1, DDX60, MX1, ZNF232, DUSP2, CPNE2, FJX1,
FBXO6, AP2B1, UTP15, BCAR3, TAF4B, KANK1, DUSP10, VEGFA, CTTN, KIF9, IL12A, NFKBIA, C2orf76, CKB, NFKBIE, TTLL12, MIR155HG, DUS3L, DRAM1, DTX4, AKAP12, NUDT4, MYO7A, SLC25A19, NEK6,
B3GALNT1, CYB561A3, PARVB, TUBB2A, ZNF485, CYB5R2, GEMIN6, PARM1, SLAMF7, EGR4, LAIR1, CDC6, IFIT5, MOCOS, ZFP36, STOM, ADGRE1, PTPN6, GRPEL1, XPOT, BCL2A1, XAF1, PLEKHA7, DHCR7, ISL2,
GPT2, BATF, MCM10, CD69, RASGRP1, TBC1D30, ISOC2, HLF, METTL1, EXOSC4, ZNF385C, BATF3, CD180, PRR7, DDN, ACP3, DHRS13, TNFRSF1B, UXS1, MANEAL, RC3H1, ZBTB32, SHISA3, RNF183, ZNF37BP,
INPP5F, EGR1, FMOD, MAT2A, MPEG1, SLC12A8, FEZ1, TLCD3A, ADA, LINC02909, IFIT3, EGR2, EGR3, ANKRD9, HVCN1, OGDHL, ADM, PUS7, BSPRY, TEAD4, BTBD19, ASPHD1, LINC00158, JAZF1, ZNF57,
POLR1C, CAV1, SPHK1, COL8A2, MYADM, POLE2, HOMER1, DZIP1, ISG15, ADAT2, PHACTR1, NPM3, KLF2, LONRF3, CD1C, BST2, TM2D3, RRP9, DTL, TGFBR3, SACS, TNF, JUNB, UTP25, SPRED1,
RRP7A, PAK1IP1, IFRD2, PLD6, ZNF593, IFI44L, IL2RB, AMIGO2, PIM3, MAP3K8, ANKLE1, ZNRF3, MAFF, NFKBID, IDO1, GATM, TIPIN, CACNA1D, DHRS9, IFIT1, SULF2, SLC19A1, PLPP4, ERCC6L2, WARS1,
ODC1, NEIL2, UBALD2, COA7, VASH2, FOXC1, TNFRSF21, FCMR, SNAPC4, TIAM1, NIBAN1, TLR1, SPR, CA2, AUNIP, AK2, NR4A3, EBI3, IL4I1, UTP11, BYSL, SRGN, LMNB1, ALDH1B1, CACHD1,
NFKB2, DHRS3, CCL22, MIR17, JMJD4, KLHL23, TNFRSF17, PTGER4, NOLC1, LDLRAD3, SGK1, LTBP3, KCTD12, RHOQ, IER2, ARMH1, EPHB1, IMPDH1, DUSP5, TNFAIP6, UTP20, FUOM, PA2G4, TMEM201, SLC25A15,
CCDC28B, NXT1, BID, IFI44, MYBBP1A, PRRG4, ABHD6, DCTPP1, PIM2, PDP2, LYSMD2, PDCD2L, SLC29A1, CCL4, TGFB1, CCDC86, HERPUD1, GEM, PLEK

Gene list: SYK druginhibition human GSE43510 sample 2022
Study: GSE43510
